BRD-K78431006_crizotinib_HS578T_3_h_3.33_um
Homo sapiens, Harmonizome dataset LINCS L1000 CMAP Signatures of Differentially Expressed Genes for Small Molecules

Set type: small molecule perturbation
Association: gene-small molecule associations by differential expression of gene following small molecule perturbation
Measurement: gene expression by L1000 assay

Increased expression (42):
1060P11.3, APBB2, ATP2A3, BICC1, BTN3A2, CLDN10, COL6A3, CPE, CXCL12, CXCL14, CYP51A1, ENPP1, EPB41L4B, FABP5, FABP7, FOLR1, GATM, GYPC, GZMA, HLA-DQA1, IGF2BP3, ITM2A, JUN, MSRA, NID2,
NR2F2, PAN2, PCOLCE, PEG10, PROM1, RAB27A, RARRES1, S100A9, SCG5, SGCE, SKAP2, SLC12A8, SPATS2L, SRPX, TBL1X, TMEM176A, TMEM176B

Decreased expression (31):
- ADRB2 (adrenoceptor beta 2)
- ALCAM (activated leukocyte cell adhesion molecule)
- AMIGO2 (adhesion molecule with Ig like domain 2)
- AMOTL2 (angiomotin like 2)
- BMP2 (bone morphogenetic protein 2)
- CCL2 (C-C motif chemokine ligand 2)
- CCN2 (cellular communication network factor 2)
- CCNE2 (cyclin E2)
- CD24 (CD24 molecule)
- CXCR4 (C-X-C motif chemokine receptor 4)
- CYP1B1 (cytochrome P450 family 1 subfamily B member 1)
- EDN1 (endothelin 1)
- ENPP2 (ectonucleotide pyrophosphatase/phosphodiesterase 2)
- FRY (FRY microtubule binding protein)
- GADD45B (growth arrest and DNA damage inducible beta)
- GPRC5A (G protein-coupled receptor class C group 5 member A)
- GRIA2 (glutamate ionotropic receptor AMPA type subunit 2)
- ID1 (inhibitor of DNA binding 1)
- ID4 (inhibitor of DNA binding 4)
- IER3 (immediate early response 3)
- KRT18 (keratin 18)
- LGALS4 (galectin 4)
- LMCD1 (LIM and cysteine rich domains 1)
- NEDD9 (neural precursor cell expressed, developmentally down-regulated 9)
- PLS1 (plastin 1)
- SPP1 (secreted phosphoprotein 1)
- STAP2 (signal transducing adaptor family member 2)
- SULF1 (sulfatase 1)
- TCFL5 (transcription factor like 5)
- TM4SF1 (transmembrane 4 L six family member 1)
- UGCG (UDP-glucose ceramide glucosyltransferase)
